CPC013 MCF7 24H-BRD-K22322324-10.0
Homo sapiens, Enrichr library LINCS L1000 Chem Pert

Set type: genes differentially expressed after treatment with a drug or compound
Resource: https://clue.io/

Up-regulated or higher (38):
- PTK2B (protein tyrosine kinase 2 beta)
- ATP2A3 (ATPase sarcoplasmic/endoplasmic reticulum Ca2+ transporting 3)
- PROS1 (protein S)
- ZNHIT2 (zinc finger HIT-type containing 2)
- ARHGAP25 (Rho GTPase activating protein 25)
- ARF6 (ARF GTPase 6)
- CDK17 (cyclin dependent kinase 17)
- DMWD (DM1 locus, WD repeat containing)
- ZNF783 (zinc finger protein 783)
- ERLIN1 (ER lipid raft associated 1)
- AKR1A1 (aldo-keto reductase family 1 member A1)
- RNMT (RNA guanine-7 methyltransferase)
- CARS2 (cysteinyl-tRNA synthetase 2, mitochondrial)
- SNHG20 (small nucleolar RNA host gene 20)
- ZNF443 (zinc finger protein 443)
- ABCF2 (ATP binding cassette subfamily F member 2)
- FAM50A (family with sequence similarity 50 member A)
- STAT1 (signal transducer and activator of transcription 1)
- RABGAP1 (RAB GTPase activating protein 1)
- HSF4 (heat shock transcription factor 4)
- GPR153 (G protein-coupled receptor 153)
- ZNF79 (zinc finger protein 79)
- CHRNA4 (cholinergic receptor nicotinic alpha 4 subunit)
- LDB3 (LIM domain binding 3)
- FAM234B (family with sequence similarity 234 member B)
- BMP7 (bone morphogenetic protein 7)
- PRPF18 (pre-mRNA processing factor 18)
- GPRASP3 (G protein-coupled receptor associated sorting protein family member 3)
- CACNA2D2 (calcium voltage-gated channel auxiliary subunit alpha2delta 2)
- CYP3A43 (cytochrome P450 family 3 subfamily A member 43)
- GOLGB1 (golgin B1)
- CDK10 (cyclin dependent kinase 10)
- BLCAP (BLCAP apoptosis inducing factor)
- ECEL1 (endothelin converting enzyme like 1)
- ZNHIT3 (zinc finger HIT-type containing 3)
- OTOF (otoferlin)
- KLHL21 (kelch like family member 21)
- ZNHIT6 (zinc finger HIT-type containing 6)

Down-regulated or lower (80):
CAPN3, ASPH, PGGHG, DMPK, ACTB, ZNF586, BRD3OS, EHMT1, BCLAF1, DHX9, APOL5, CD3G, AKAP13, PTPRC, FN1, ESYT1, ATP2A3, RALA, ATP8B4, MNAT1, DUSP3, NRP1, ACOX3, BBLN, CNOT4,
CDKN1A, BECN1, CLNS1A, CARS1, CMA1, CUL5, KERA, SYPL1, MEST, DECR1, ABCG1, ARHGAP35, COA1, ANKRD2, GABBR2, MTCL1, CENPN, ALDH3B1, CDC14A, FZD1, BCAR3, ANK1, ASS1, CDT1, TMEM267,
ALDOC, CCDC91, TOPBP1, MYL9, CCL5, PGCKA1, CES3, CDK9, LSR, BAZ2A, FMO1, CALCRL, TMEM109, CDK4, RBM15B, TP53BP2, RHOV, TM9SF3, FASTKD2, CD7, AASDHPPT, ITGB5, ETAA1, SLC29A1, SERPINB3,
NALF2, PLSCR2, LBR, NRIP3, CLEC4A
